# GSE158632 2 V 1 OXYQUINOLINE HUMAN

Organism: Homo sapiens
Source: Enrichr library RummaGEO DrugPerturbations 2025
Set type: genes differentially expressed after treatment with a drug or compound
Resource: https://rummageo.com/

Up-regulated or higher (632):
SLC7A8, CNOT12, ABCC1, AKT1S1, WAPL, YEATS2, METAP2, VLDLR, HDLBP, EPB41, MBD1, SPATS2, ENO2, GJB4, WASF2, CPT1A, TIPARP, NSUN3, WDR45B, ARHGEF28, PPFIA4, SLC7A1, PSMA4, MKRN1, UBR1,
SMAP2, TMOD3, KDM5B, SDHA, PSMA2, ARL13B, CSDE1, PHTF1, LPIN1, PRDX1, MXD1, SH3KBP1, ERRFI1, RAP2B, H3-3B, GCNT3, FAM110C, GNA15, DIAPH1, DYNC1H1, PABPC1, PRNP, KMT2C, ETV6, ASAP2,
S100A11, NIPAL3, PDZD8, DNM1, PALLD, MADD, MYH14, ADAM8, GARS1, TENT4A, KRT20, TXN2, FAM162A, KDM5C, TSPAN3, RNF168, NFKBIB, BUD23, SETD7, AAGAB, SLC6A6, PCBP2, ABLIM1, TJP1, CCDC47,
LUZP1, COLEC11, GALNT14, UBR4, CUL1, LGALS3BP, ANKZF1, CISD2, CRYBG3, LGALS8, DHX15, PDPK1, CLTC, KDM4C, LPCAT1, CDYL, CD44, KCMF1, CAPNS1, SART3, ZNF761, LPIN2, TKT, CHD3, STAMBPL1,
EIF4H, TBC1D17, OAZ2, EPS8L3, PPA1, CLIP1, IRS2, DNAJC2, ADPRHL1, ATP2A2, MECP2, EIF5AL1, BRD2, GHITM, RPN1, UBXN1, PRSS12, CTBP2, ELF3, PSMB2, CIB1, KLHL21, RIPK2, RFFL, SEL1L3,
TOPORS, IQGAP1, P4HA1, ZFAND3, FHL2, DNASE2, CYSTM1, DLGAP3, ANKRD11, HOOK2, SEC24D, NUP98, PSMB4, RPL12, TJP2, DDX5, FRYL, RHEB, DNTTIP2, PSMD4, EXT1, CCT5, ARHGAP32, SBDS, PSMB6,
AUH, TFPI, BBC3, ATG5, PSMB3, ARHGAP29, PITRM1, COPB1, TRIM31, ZNF592, PSMC6, GNAI3, ZNF875, CREM, EGLN3, CCDC32, MARS1, NAT8, PITHD1, MGAM2, UFD1, ZNF562, RHBDL2, AIFM2, CWC25,
LIMCH1, SERP2, MKNK2, NFE2L2, MLPH, PSMD8, RAC2, BAIAP2L1, SLC4A2, CCDC28A, DNAJB6, BHLHE40, FMN1, PTPRH, CARS1, CCNDBP1, SBF2, DHX32, IGFBP6, SLC25A25, CRKL, RNASE1, HILPDA, NHERF2, UBA1,
ANXA1, CTDP1, UBAP1, SULT2B1, ECPAS, SPG21, SLC25A15, GDAP2, PTK2, BAG3, BICDL1, UBE2M, ZYX, HSPH1, YARS1, HOXB5, FAM53C, EIF3H, GUK1, ITGB6, CHMP4C, PHF1, RBCK1, PLEKHB2, PAIP2,
NGRN, SEC16A, BAHD1, BLOC1S2, ILRUN, SLC39A1, EOLA2, TNIP1, TALDO1, PIAS1, MAEA, YWHAG, B4GALNT1, PRPF3, MGST1, FAM13A, PHLDA2, XBP1, S100A6, HSP90AB1, DSC3, CASP4, LRRFIP1, FXR2, EIF4A1,
FRY, RBM10, NPC1, CYRIB, SLC1A5, EIF2AK1, ZFAT, GNB5, ZNF326, COL16A1, SLC25A22, SEC61B, TMCC1, CA12, GABARAPL1, PFDN2, RAB20, SEC61A1, POLR1D, MXI1, AMPD3, UBE2I, COPZ1, SYNRG, RNASET2,
RNF111, SUPT6H, ARPC1B, KDM3A, PSMA7, ADNP2, WASHC5, FDFT1, GRIN2D, PSMD11, SRSF4, WWP1, PFKP, BCL10, CTTNBP2NL, METAP1, PLAA, CEBPB, PHGDH, MRFAP1, ASNS, BIRC6, DPY19L1, TP53BP1, RNF6,
PSMB7, PYROXD1, CDPF1, REPS1, CMBL, ODF2L, RBM15, MLLT3, EIF4B, GPR87, MLLT6, HBP1, PER1, ARHGEF2, ARHGAP19, RNF183, MAP2K1, ATP6V0B, PSMC5, RNASEH2A, EPS8L1, ADIPOR1, CEP15, MTHFD2, ACTR3,
FAM241B, SERTAD2, ARHGAP35, FBXO32, MAFG, KCTD15, WDR74, SF1, NFX1, MAPRE3, HSP90AA1, WLS, GPRIN3, ARAP2, VWA7, PATJ, IRAK1, ACSL1, KIF1B, EMD, INSIG2, ZNF609, NLRP4, UBXN6, NME2,
GBP2, AKAP13, EYA3, RNF145, SLTM, CSTB, ANTXR2, TMBIM6, GPAT3, COPS5, PLAAT3, EFL1, EIF1, SNX1, U2AF2, PROCR, COG3, SMAD3, GNB1, PSMA5, SEMA4B, PCDHB16, CYP3A5, TCIRG1, COPB2,
C1orf21, DDIT3, SH3BGRL3, ARHGAP21, UBE4B, CNOT2, APOL2, AP3S2, H2BC21, GSR, KDM7A, PSMD2, TAX1BP1, HOXB9, SELENOK, LDLR, TNFAIP2, PSME4, RRM1, GADD45A, EEF1D, PIH1D1, INO80, SLC25A5, DCAF12,
LASP1, ACACA, TM4SF4, AP2B1, SERTAD1, OGA, DENND4C, IL36R, IARS1, TRIB3, KIAA0232, NQO2, VEZT, ADPGK, IGSF3, LRATD2, HLA-C, PSMC4, VEGFA, ABCG2, ZNF558, OAZ1, HNRNPL, GOLPH3L, RNF19B,
PARP4, GSK3B, TSC22D4, RASA3, GPT2, TSPAN5, ERAP2, TAC4, TSC22D1, MBD4, TNPO3, MACF1, DROSHA, COL17A1, DNM2, MYT1, SCEL, NQO1, ETS2, ADAM9, GBE1, WIPI2, TPM4, DUSP5, PLA2R1,
PPIA, EXPH5, ARFGEF3, HSPA4L, GCLC, CSNK1G1, EHD4, SPRED2, CRABP2, ARVCF, NFKBIE, ADAM17, UBE2O, BTG1, TRAF7, RAB5IF, NSMCE2, CNBP, MAF1, SAMD4B, S100A4, ANKLE2, NMT1, NIF3L1, GRPEL1,
STK39, CARD16, CD59, EPRS1, YTHDF2, SARS1, LITAF, NAXD, RIPK3, SQLE, TRMT112, ASPH, BCL2L13, U2AF1L4, TPI1, DMTF1, BBLN, ANKMY1, CAP1, FAF2, TINAGL1, BCAP31, OSBPL9, USP54, ERMP1,
SUDS3, DSCAM, RRAGC, DMXL2, PSMD13, CARD19, KMT2E, LMNA, RNF24, NAA25, HUWE1, ITGA6, HIVEP2, ZNF516, BLCAP, PSAT1, RDH11, TTC4, PLOD2, MYCBP2, ABHD2, LIPG, SPATA13, LMTK2, DNAJC21,
SSR2, ADAM15, ZNF407, VCP, NSFL1C, MEF2D, ARF1, CHCHD3, ADM, ADIPOR2, TRIP12, BSDC1, HNRNPK, OSBPL2, EPS8, CAMSAP1, LURAP1L, MVD, PCYT1A, PSMD14, CDK11A, SRXN1, CYTH1, ACADVL, KBTBD2,
CCDC93, SEMA4D, RFX7, EEF1A2, UBR5, SERPINB5, OSER1, HAUS6, PSMC2, TRIM29, IL13RA1, IMMT, PLAUR, BBX, SGPP2, PSMB1, MYL6B, PSMD1, RAB11A, STK17A, FNDC3B, FBXO42, ARPC2, UBE2H, BAZ2A,
SND1, EFHD2, VMP1, PELO, CEMIP2, DERL1, CHRAC1, RAP1GAP, USP32, MTIF3, SNX29, UPP1, SMC1A, SMURF1, OSBP, ZBTB40, SIAH2, REPS2, YBX3, PPP1R15A, TSPYL2, CDC40, IFRD1, UNKL, ZNF705D,
SESN2, TM2D3, ZNF473, FXR1, ZNF547, BCL11B, ASCC2, DUSP14, TRIB1, OCIAD2, CEP170, QSOX1, PAN3, SNRPD2, RNF10, ALMS1, NF1, GTPBP2, ZFX, ATF3, AHCYL1, RNASEK, GGNBP2, GDI1, MSANTD3,
TUT7, TARS1, KCTD10, LAMA4, FAM50A, GATAD2B, NDUFB9

Down-regulated or lower (379):
A2M, ABCA3, ABCC2, ABCC6, ACAA1, ACACB, ACBD4, ACD, ACKR3, ACOD1, ACOT7, ACSF2, ACVR2B, ADAM22, ADARB1, ADCY1, ADGRG6, AGFG2, AGPAT1, AIF1L, AIG1, AJUBA, AKAP1, AKAP7, ALDH5A1,
ALDH6A1, ALDH7A1, AMOTL1, AMOTL2, ANGPTL3, ANK3, ANKRD36C, ANXA4, AP1M1, APBB2, APH1B, APPL2, ARID3A, ARID5B, ARL2BP, ARPIN-AP3S2, ARRB1, ARSL, ASAH2, ASTE1, ATIC, ATP11A, ATP1A4, ATP5MC1, ATP5PO,
ATP7B, B4GAT1, BAIAP2L2, BCL2L11, BMF, C1RL, CABLES2, CALM1, CAMKK2, CASK, CBX6, CCDC3, CCDC51, CD99, CDH15, CDH17, CDX2, CELSR2, CENATAC, CERS2, CES2, CFAP68, CFB, CFTR, CGN,
CHDH, CHST3, CLIC5, CNN3, COA3, COBL, COBLL1, COG2, COL18A1, COL26A1, COQ5, COQ9, CORO2A, CPM, CPNE1, CREB3L2, CREB3L3, CTDSPL, CTSB, CTSV, CYS1, DAB2, DACT2, DAG1, DCTN5,
DDC, DERA, DGAT2, DKK4, DMD, DMKN, DMTN, DNAJC22, DNMT3A, DSPP, DTX4, EDC4, EGFR, EIF2AK4, ENC1, EPB41L2, ERAP1, ETNK2, EXD2, EXOC6B, EXOSC2, FAM117A, FAM168A, FAM184A, FAM20C,
FCHSD2, FCSK, FETUB, FGFR2, FGFR4, FKBP11, FLVCR1, FOXRED2, FREM2, FSTL5, FXYD1, FZD5, FZR1, GAA, GALK1, GALM, GALNT5, GALNT6, GATA4, GGT7, GJB1, GLB1, GLG1, GLUL, GLYAT,
GNS, GOLIM4, GPR39, GRK5, GYG2, H1-0, HEBP1, HIC2, HMGN3, HNMT, HTRA1, ID2, IGDCC4, IL17RB, IMPDH2, INPP5F, IQGAP2, IRX3, ITGA7, ITLN2, IYD, JRKL, KAT14, KAT2A, KCNAB2,
KCNE3, KIAA1549, KIF12, KIF20B, KLHDC2, KLHL13, KREMEN1, LDLR, LDLRAD3, LGALS3, LGSN, LPCAT2, LPCAT3, LRRC75A, LZTR1, M6PR, MAF, MAGEF1, MANSC1, MAP7D2, MAPK13, MAT2A, MCM6, MEST, MEX3A,
MGAT4A, MIURF, MLH3, MMP11, MMP14, MORC2, MPC2, MPG, MRPL10, MRPS16, MTARC1, MYH10, MYO1D, NARS2, NBPF4, NDST1, NEB, NECTIN1, NELFE, NFATC2, NFE2, NFS1, NHSL1, NIPSNAP1, NMT2,
NOL4L, NOTCH2, NTF3, OAT, OCA2, OCLN, OLFML3, OPLAH, ORM1, OSBPL3, P2RY6, P3H4, PAH, PAIP2B, PALM2AKAP2, PALS2, PAQR7, PARD3B, PBLD, PBX1, PBX2, PCBD2, PCSK9, PDCD11, PDHB,
PDZK1, PGAP4, PHYH, PHYKPL, PIGU, PIK3C2B, PLAGL2, PLCB1, PLCE1, PLEKHG6, PLLP, PNPO, POFUT1, POGLUT3, POLDIP2, PPP1R9B, PPP2R1B, PPP6R2, PRCP, PROM1, PRPF38B, PRXL2A, PTCD1, PTK2B, PTPN18,
PTPRM, PUDP, PXMP4, PYGL, QARS1, QPRT, RAB29, RASSF4, RFT1, RIOK2, RNF26, RPS25, RRBP1, RTL8B, S100A14, SCN5A, SCRN1, SELENOP, SEMA4C, SEMA4G, SEMA6A, SEPHS2, SERPINA1, SERPINA10, SERPINA12,
SERPINA9, SERPINC1, SERPIND1, SERPINF2, SERPINH1, SF3B3, SFI1, SH3RF2, SIDT2, SIK3, SLC25A15, SLC25A20, SLC2A4RG, SLC35D2, SLC40A1, SLC43A1, SLC46A1, SLC7A2, SLC7A7, SLC7A8, SMARCC1, SMTNL2, SNF8, SNURF, SNX30,
SNX5, SOAT1, SORBS1, SOX6, SPECC1, SPINK1, SPTLC3, ST6GAL1, STAT5B, STOM, SUCLG1, SUCLG2, SUGCT, SYNPO, SYTL2, TBC1D16, TCAF1, TECTB, TFDP2, TFF2, THRB, TIMP2, TM9SF4, TMEM177, TMEM185B,
TMEM25, TMEM45B, TMEM97, TNFSF4, TNS3, TOP6BL, TRAM2, TRIM35, TRIM67, TSPAN6, TTC31, TYRO3, UBE4A, UNC13C, UNG, VDAC1, VIL1, VTI1B, VWCE, WDR12, XYLB, XYLT2, YLPM1, ZC3H7B, ZCCHC24,
ZNF395, ZNF629, ZNF785, ZPR1

Study: GSE158632
